Gene set: CPC006 PC3 6H-isoliquiritigenin-10.0
Species: Homo sapiens
Database: Enrichr library LINCS L1000 Chem Pert
Set type: genes differentially expressed after treatment with a drug or compound
Resource: https://clue.io/

Up-regulated or higher (56):
ANP32E, PLXNA1, ERGIC3, PSME4, PHGDH, POLD4, ITGB5, DICER1, MELK, OAT, ZNF586, HLTF, HSP90B1, APBB2, ALDOB, LHX1, CACYBP, HEBP1, ANKRD12, CD81, MDN1, GULP1, IPO7, BNC2, CASKIN2,
B9D2, RFC5, CEP97, PPP1R14B, AURKA, PTK2B, IGHM, ANXA11, YIPF1, HSPH1, ST8SIA3, ATAD2, GNRHR, RFPL2, CLN3, NREP, AKAP8L, IL16, ALDH1A3, RASGRP2, JUN, APOE, RGS5, NOTCH1, RPL18,
GUCY1B2, ATP6V0E1, BSPRY, EP300, AMZ2, FAM135A

Down-regulated or lower (32):
- ACSBG1 (acyl-CoA synthetase bubblegum family member 1)
- ADM (adrenomedullin)
- AKR1A1 (aldo-keto reductase family 1 member A1)
- AMDHD2 (amidohydrolase domain containing 2)
- APOOL (apolipoprotein O like)
- ARHGAP28 (Rho GTPase activating protein 28)
- ARID5B (AT-rich interaction domain 5B)
- ATF1 (activating transcription factor 1)
- BAHCC1 (BAH domain and coiled-coil containing 1)
- CACNB1 (calcium voltage-gated channel auxiliary subunit beta 1)
- CARMIL1 (capping protein regulator and myosin 1 linker 1)
- CCNC (cyclin C)
- CHML (CHM like Rab escort protein)
- CHRNG (cholinergic receptor nicotinic gamma subunit)
- CLDN7 (claudin 7)
- CLIP1 (CAP-Gly domain containing linker protein 1)
- DAXX (death domain associated protein)
- DDX3X (DEAD-box helicase 3 X-linked)
- DLEC1 (DLEC1 cilia and flagella associated protein)
- DSN1 (DSN1 component of MIS12 kinetochore complex)
- FERMT2 (FERM domain containing kindlin 2)
- FZD1 (frizzled class receptor 1)
- HNRNPH3 (heterogeneous nuclear ribonucleoprotein H3)
- ISL1 (ISL LIM homeobox 1)
- LEPR (leptin receptor)
- LSR (lipolysis stimulated lipoprotein receptor)
- MAPKAPK2 (MAPK activated protein kinase 2)
- NUS1P3 (NUS1 pseudogene 3)
- PHKB (phosphorylase kinase regulatory subunit beta)
- RASGRF1 (Ras protein specific guanine nucleotide releasing factor 1)
- RECK (reversion inducing cysteine rich protein with kazal motifs)
- SPAG7 (sperm associated antigen 7)
